# CAG Length-Dependent Genes In 6 Mon Mouse Cortex PMID26900923

Organism: Mus musculus
Source: Enrichr library HDSigDB Mouse 2021
Set type: gene signatures collected for Huntington's disease research
Resource: https://www.hdinhd.org/

Genes (1562):
Aars2 Abca2 Abca7 Abcb8 Abcd4 Abcg4 Abhd13 Abhd14b Abhd3 Abi2 Abi3bp Abl1 Abl2 Abr Acadm Acads Acadvl Acat2 Acot1 Acot7 Acp1 Acp6 Acsl3 Acsl6 Acss2
Actl6b Actr10 Actr3b Acvr1 Acvr1c Acy3 Adam15 Adam23 Adam33 Adamts1 Adamts10 Adamts2 Adamts20 Adamtsl4 Adarb1 Adck5 Adcy2 Adgrg2 Adgrg6 Adgrl2 Adgrl4 Adora2a Afmid Agap1 Agfg2
Agmat Ahcyl1 Aif1 Aim2 Aire Ak8 Akap11 Akap8l Akt1 Aldh3a2 Aldoc Alox12b Aloxe3 Alpk3 Amigo1 Anapc2 Anapc5 Angptl2 Ankk1 Ankrd24 Ankrd27 Ankrd63 Anln Ano3 Anp32b
Antkmt Anxa5 Anxa9 Ap1g2 Ap1s1 Ap3b2 Apbb1ip Apeh Apod Apold1 App Arc Arf3 Arg2 Arhgap23 Arhgap24 Arhgap42 Arhgdia Arhgdig Arhgef1 Arhgef10 Arhgef17 Arhgef9 Arl10 Arl5b
Arl5c Arl6ip5 Arl8b Armc1 Arnt Arpp19 Arpp21 Arr3 Arrdc1 Arrdc3 Arsa Arsb Ascc2 Ash2l Asl Asph Astn2 Atad2b Atat1 Atf3 Atf4 Atf6 Atg16l2 Atg2a Atg9b
Atl2 Atp10d Atp11a Atp13a1 Atp1a1 Atp1b1 Atp2a1 Atp2a2 Atp2b1 Atp2b2 Atp6v0e2 Atp6v1c1 Atp6v1g2 Atp8b2 Atxn2l Atxn7l3b Avpi1 Azin1 B3galt1 B3gat1 B3gnt2 Baalc Bace2 Batf3 Bcat1
Bdnf Bean1 Begain Bend7 Bhlhe22 Bhlhe40 Bhlhe41 Bicra Bin2 Bloc1s3 Bloc1s6 Bnip2 Bnip5 Brca1 Brf1 Brk1 Brwd1 Btbd8 Bzw1 C1qa C1qc C1qtnf1 C2cd4c Cacna2d3 Cacng3
Calcoco1 Calm1 Calm2 Calu Camk2a Camk2b Camk2n1 Camk4 Camkk2 Camsap3 Camta1 Cap1 Cap2 Capn3 Card19 Carhsp1 Carmil3 Carns1 Cars2 Cartpt Caskin2 Catsper3 Cbfa2t2 Cbx4 Cbx7
Cc2d1a Ccdc127 Ccdc13 Ccdc134 Ccdc22 Ccdc3 Ccdc71 Ccn2 Ccn4 Ccng1 Ccnl2 Ccp110 Cd37 Cd4 Cd6 Cd81 Cd82 Cdc42bpb Cdc42ep1 Cdc42ep3 Cdc42se2 Cdh2 Cdh20 Cdk10 Cdk17
Cdk19 Cdk5r1 Cdk7 Cdkn1a Cds1 Celf4 Celsr3 Cenpb Cenpt Cep131 Cep250 Cep76 Cerox1 Cfap20dc Cfap410 Cga Cgn Cgref1 Chd3 Chd4 Chd5 Chdh Chga Chgb Chn1
Chrm3 Chrm4 Chrna10 Chrnb1 Chst1 Chst11 Chst4 Chuk Ciart Cilk1 Cinp Clasrp Clcn1 Clcn7 Cldn12 Cldn14 Clec5a Clic3 Clic5 Cln8 Clptm1l Cltc Clu Cmtm3 Cnksr2
Cnnm3 Cnot10 Cnot6l Cnst Cntn2 Cntn6 Cntnap3 Cntnap4 Cobll1 Col11a1 Col12a1 Col16a1 Col20a1 Col28a1 Col2a1 Col4a2 Col5a3 Col6a2 Colgalt1 Commd7 Cops7b Coq10b Coq6 Coro1b Coro2b
Coro7 Cplx1 Cplx2 Cplx3 Cpne5 Cpne9 Cpox Cpt1c Crabp2 Cracd Cracdl Crebzf Crhbp Crip2 Crispld2 Crtc1 Crybb1 Csf1r Csf2ra Csnk1g3 Csrnp1 Ctdspl2 Ctnna1 Ctsf Ctss
Ctxn1 Ctxn2 Cuedc1 Cul3 Cul7 Cux1 Cx3cl1 Cx3cr1 Cyb5b Cyb5r4 Cyp27a1 Cyth1 Cyth4 Czib Dab1 Daglb Dancr Dcaf10 Dclk1 Dclk2 Ddc Ddit3 Ddit4l Ddx19b Ddx39b
Ddx5 Dek Dennd1a Dennd5b Dennd6b Desi1 Dgat1 Dgat2l6 Dgka Dgkb Dgkz Dhcr24 Dhcr7 Dhrs1 Dhx57 Diaph2 Dio2 Dip2a Diras2 Dixdc1 Dkkl1 Dlg5 Dlgap1 Dmap1 Dmgdh
Dmrt2 Dmwd Dnajc2 Dnajc21 Dnajc5 Dock6 Dock9 Dpp10 Dpy19l1 Dpyd Dpysl4 Drc3 Drd1 Drd2 Dsel Dtwd2 Dtx3 Dus2 Dus3l Dusp1 Dusp14 Dusp15 Dusp18 Dusp5 Dusp6
Dusp7 Dvl1 Dync1i2 Dynll1 Dzip1 E2f2 Ebf4 Ebpl Ece2 Ech1 Echdc2 Eda2r Eef2 Eefsec Efcab5 Efhd2 Egr1 Egr2 Egr3 Ehmt2 Eif4e2 Elavl3 Elmo2 Elovl4 Emc4
Emc7 Emc9 Emid1 Emilin2 Eml1 Enc1 Endou Enkur Eno2 Enpp6 Epb41l5 Ephx1 Erbin Erc2 Ergic3 Eri2 Erlin1 Esrrg Etf1 Etnk2 Etv3 Evi2a Evi5l Ewsr1 Exd2
Exoc7 Exosc10 Fa2h Faah Fads1 Fah Fahd2a Fam124a Fam13c Fam168b Fam171b Fam193b Fam219b Fam234a Fam3a Fam43a Fam81a Fancc Fancg Farp1 Farp2 Fat3 Fbf1 Fbl Fbxl6
Fbxo22 Fbxo33 Fbxo41 Fbxo45 Fbxw7 Fcgrt Fdft1 Fermt2 Fez2 Fgf1 Fgf10 Fgf12 Fgf3 Fgf9 Fhl1 Fibp Filip1l Firre Fkbp14 Fkbp15 Flii Flot1 Flot2 Fmn1 Fmo1
Fnip1 Folh1 Folr1 Fos Fosl2 Foxo4 Foxred2 Frat2 Frmd4b Fsd1 Fst Fus Fuz Fyco1 Fzd3 G6pc3 Gabbr1 Gabra1 Gabra4 Gabrb2 Gabrd Gad1 Gadd45b Galnt11 Galnt4
Galnt6 Galntl6 Galt Gas2l2 Gas5 Gcdh Gcnt4 Gdap2 Gdf10 Gdpd5 Gemin7 Gfra2 Gga1 Ggnbp2 Ghitm Gimap6 Gjb1 Gjc2 Gjd2 Glrb Glrx2 Glul Gmppa Gna15 Gnai2
Gnao1 Gnb5 Gng10 Gng11 Gng12 Gng8 Golga1 Golt1a Gpaa1 Gpc5 Gpd1 Gpd2 Gpr137 Gpr137c Gpr153 Gpr158 Gpr6 Gpr83 Gprasp2 Grb14 Grb2 Gria4 Grk4 Grk6 Grm2
Grm3 Grm4 Grm8 Grn Gsg1l Gsk3b Gstm2 Gstm4 Gstt1 Gtf2i Gtf3c1 Gtf3c2 Gtf3c5 Gucy1a1 Gucy1b1 Guf1 Guk1 Gzf1 H2aj Habp4 Hadha Haghl Hapln1 Hapln4 Hars2
Hcls1 Hcn3 Hecw2 Hexb Hey1 Hhatl Hhip Higd1a Hip1r Hipk3 Hipk4 Hjv Hk1 Hlf Hmgb3 Hmgcr Hnrnpa1 Hnrnpd Hnrnpm Hnrnpul1 Hook2 Hpca Hpgd Hras Hrc
Hrh3 Hsd17b7 Hsf1 Hsp90aa1 Hsp90b1 Hspa14 Htr1b Htr2a Htr4 Htra2 Htra3 Htt Iah1 Idi1-ps1 Ier3 Igsf9b Il12rb1 Il17rb Il33 Il7r Impg1 Ina Inafm2 Inava Inf2
Ing4 Inhba Inka2 Inpp5j Insig1 Insyn2a Ints1 Ints4 Ip6k1 Ipcef1 Irf7 Itfg1 Itga8 Itgam Itgb4 Itpka Izumo4 Jakmip2 Josd1 Jsrp1 Kalrn Kcna1 Kcnab1 Kcnab3 Kcnb1
Kcnb2 Kcnc1 Kcnc3 Kcnd2 Kcne2 Kcne4 Kcnh1 Kcnh4 Kcnh5 Kcnh7 Kcnip1 Kcnip2 Kcnip3 Kcnj10 Kcnj13 Kcnj9 Kcnma1 Kcnq5 Kcp Kctd1 Kctd16 Kctd6 Kdm7a Keap1 Kif1a
Kiss1r Klc4 Klf10 Klhl17 Klhl4 Klhl5 Kndc1 Kpna3 Kpnb1 Kptn Krabd3 Kras Krt9 L1cam L3mbtl3 Lad1 Lamp5 Laptm5 Large1 Larp4 Lcn2 Lcp1 Ldhb Lefty2 Lemd1
Leng8 Leprotl1 Letm2 Lgals8 Lgi2 Lgi4 Lgr6 Limk2 Lingo1 Lingo3 Lipe Lipt2 Lonp1 Lpcat2 Lpgat1 Lratd1 Lrp12 Lrrc10b Lrrc32 Lrrc34 Lrrc42 Lrrc45 Lrrc57 Lrrc59 Lrrn1
Lrtm2 Lrwd1 Lsm12 Lsp1 Ltbp4 Luc7l Lynx1 Lyzl4 Maco1 Macrod1 Maf1 Maff Mag Mal Man1a2 Man1b1 Man2c1 Map3k14 Map3k4 Map4k1 Map4k2 Map4k4 Map6d1 Mapk1 Mapk10
Mapk12 Mapk3 Mapk4 Mapk6 Mapk8 Mapk8ip2 Mapk9 Marchf2 Marchf8 Marcks Mas1 Mast1 Mat2b Matk Mchr1 Mdfic2 Mdh1 Med12 Med13l Med14 Med16 Med24 Medag Megf11 Megf8
Mest Metrnl Mettl26 Mfap3l Mfn1 Mgat1 Mgat3 Mib2 Mief1 Mief2 Mif4gd Miga2 Mindy1 Mlf2 Mlst8 Mmp17 Mobp Morn4 Mov10 Mpnd Mpp3 Mrgpre Mrpl19 Mrps10 Msantd1
Msantd2 Mslnl Msmo1 Msrb2 Msto1 Mta3 Mtcp1 Mtpn Mturn Mtus2 Mus81 Mvd Mxd1 Mxra7 Mybpc3 Myd88 Myh7 Myl4 Myl6b Mylk3 Myo5c N4bp2l1 Naa30 Nacad Naf1
Nagk Nap1l1 Napa Nat8l Nbl1 Ncam1 Ncan Nckap1 Nde1 Ndrg3 Ndrg4 Ndst3 Necab2 Necab3 Nefh Nefm Nell1 Nemp2 Nenf Neo1 Neto2 Neu2 Neu4 Neurl4 Nexn
Nfe2l1 Nfe2l3 Nfil3 Nfya Ngef Nhej1 Nipal3 Nisch Nkap Nkiras1 Nlk Nmbr Nod1 Nol10 Nol8 Nop14 Nop58 Notum Npr2 Nptn Nptx2 Npy Nr1h2 Nr4a2 Nrbp2
Nrcam Nrg3 Nrip3 Nrl Nrn1 Nrn1l Nrxn3 Nsdhl Nsg1 Nt5c Nt5dc3 Nthl1 Ntm Ntsr1 Nudt13 Nudt17 Nudt3 Nufip1 Numa1 Nup50 Nup93 Nupr1 Nyap1 Obscn Ocel1
Odc1 Odf4 Olfm1 Olig1 Olig2 Onecut2 Opcml Oprd1 Orc2 Osbp Osbpl5 Osbpl8 Otof Otop2 Otud3 Otud7b P2rx7 P2ry13 P4ha3 Pabpn1 Pacs2 Pacsin1 Pacsin2 Pafah1b3 Pak1
Pak5 Pald1 Palm Pank3 Pank4 Panx2 Papss1 Parp12 Parp4 Parpbp Paxip1 Pcbp3 Pcbp4 Pccb Pcdh10 Pcdh11x Pcdh17 Pcdh8 Pcdhac1 Pcdhga9 Pcdhgc5 Pced1a Pck2 Pcp4 Pcp4l1
Pcsk2 Pcyt1b Pde10a Pde1b Pde3b Pde4d Pde5a Pde7b Pde8a Pde8b Pdp1 Pdpk1 Pdpn Pdyn Pdzd7 Pdzd8 Pdzrn4 Penk Per1 Pex5l Pex6 Pfas Pfpl Phc1 Phf1
Phf21a Phtf2 Pianp Pigo Pik3ca Pik3cd Pitpna Pitpnm1 Pja2 Pkd1l3 Pkd2 Pkd2l1 Pkn1 Pkn2 Pkn3 Pknox2 Plaur Plcb1 Plcb4 Plcxd2 Pld1 Pld2 Pld4 Plekha2 Plekhb1
Plekhg1 Plekhm2 Plekho1 Plekho2 Plk2 Plk5 Plp1 Plpp2 Plpp3 Plppr3 Plscr3 Plxna3 Plxnb3 Pmepa1 Pmp22 Pnkd Pnma3 Pnpla6 Pofut1 Pofut4 Poln Polr2a Polr2m Polr3a Pomt1
Pon2 Ppargc1a Ppig Ppm1l Ppme1 Ppox Ppp1ca Ppp1cb Ppp1r14a Ppp1r1a Ppp1r1b Ppp1r3c Ppp2ca Ppp2r3a Ppp3ca Ppp3r1 Ppp4r4 Pradc1 Prdm4 Prdm8 Prkar1b Prkca Prkcb Prkce Prkcq
Prkn Prmt8 Proca1 Prpf40b Prrc2a Prrg1 Prrt2 Prss22 Prss23 Psat1 Psip1 Psmd3 Psme3 Ptcd1 Ptch1 Ptch2 Ptgfrn Ptgs2 Ptms Ptn Ptpa Ptpdc1 Ptpn7 Pts Pxn
Qdpr Qsox1 R3hdm1 Rab10 Rab1a Rab24 Rab3b Rab3c Rab6b Rab9b Racgap1 Rack1 Radil Rag1 Ranbp2 Ranbp6 Rap1gds1 Rasal1 Rasd2 Rasgrf2 Rasgrp1 Rasgrp2 Rasl11b Rassf3 Rbbp7
Rbfox1 Rbfox3 Rbl2 Rbm20 Rbm28 Rbm5 Rcan2 Rdm1 Rdx Reep1 Reln Rexo1 Rflnb Rfx1 Rfx7 Rgl2 Rgs13 Rgs2 Rgs20 Rgs4 Rgs7 Rgs7bp Rgs8 Rgs9 Rgsl1
Rhbdd3 Rhobtb2 Ric8a Rif1 Rimklb Rmnd5a Rnase4 Rnf112 Rnf115 Rnf123 Rnf135 Rnf139 Rnf151 Rnf185 Rnf215 Rnf43 Rngtt Rnpep Rorb Rpl31 Rpl37rt Rpl39 Rpl8 Rplp2-ps1 Rprd1b
Rprm Rps15 Rps20 Rps26 Rps5 Rps6kb2 Rpusd3 Rragd Rspo1 Rsrp1 Rsu1 Rtn2 Rtn3 Rtn4 Rtn4r Rufy1 Ryr1 S100a13 S100b S100pbp Safb2 Sall2 Samd14 Samd8 Samhd1
Samm50 Sap30l Sat2 Sbf2 Sbk3 Sbno1 Sc5d Scamp1 Scamp5 Scap Scaper Scara5 Scart1 Scg2 Scml4 Scn1a Scn1b Scn3b Scn4b Scrib Sctr Scube1 Sdcbp2 Sdccag8 Sdf4
Sec14l1 Sec61a1 Sec61a2 Selenoi Selenon Selplg Sema4a Sema6c Sema7a Senp2 Septin5 Septin7 Serpini1 Sertad1 Sesn2 Sfmbt2 Sfrp1 Sgcb Sgk2 Sgtb Sh3bgrl2 Sh3rf2 Sharpin Shisa4 Shroom1
Shroom2 Siah2 Sik1 Sin3a Sipa1l1 Sirt2 Sirt7 Skap2 Skil Slc13a1 Slc16a1 Slc17a5 Slc18b1 Slc1a2 Slc23a2 Slc23a3 Slc24a2 Slc24a3 Slc25a25 Slc25a27 Slc25a41 Slc26a11 Slc27a1 Slc28a1 Slc2a5
Slc34a3 Slc35c1 Slc35e1 Slc39a10 Slc39a14 Slc44a2 Slc45a3 Slc4a11 Slc4a3 Slc4a4 Slc4a5 Slc6a15 Slc6a17 Slc6a3 Slc75a1 Slco1c1 Slit1 Slitrk5 Slitrk6 Slmap Slu7 Smad7 Smarca1 Smarcd1 Smc2
Smim10l1 Smim10l2a Smim41 Smyd2 Snai3 Snap25 Snapin Snd1 Snrnp70 Snx11 Snx15 Snx22 Snx32 Sorbs2 Sparcl1 Spata32 Spats2 Spcs3 Spg7 Spire1 Spire2 Spo11 Spr Spty2d1 Sqle
Srebf1 Srgap2 Srrt Srsf11 Srsf5 Srsf6 Srxn1 Ssc5d Ssr4 Sstr1 Sstr2 St3gal5 St6galnac3 St6galnac6 Stac2 Stard10 Stard4 Stard8 Stat1 Stat6 Stk16 Stk32c Stk35 Stk38 Stx16
Stx1b Stxbp1 Stxbp6 Sugp1 Sugp2 Susd2 Sv2b Sync Syngr1 Synpo Synpr Syt1 Syt11 Syt12 Syt2 Sytl1 Sytl5 Tacc2 Taf15 Taf1d Tafa1 Tafa2 Tagln2 Tatdn3 Tbc1d30
Tbc1d8 Tbc1d9b Tbkbp1 Tcap Tcea2 Tcf12 Tcf19 Tcf7 Tctn3 Tedc1 Tektl1 Telo2 Tesc Tex52 Tfap2d Tfdp1 Tfr2 Tgfb2 Them6 Tia1 Timp3 Tiparp Tjp2 Tlcd4 Tln1
Tmc3 Tmc6 Tmcc2 Tmcc3 Tmed1 Tmem119 Tmem121b Tmem127 Tmem128 Tmem131l Tmem141 Tmem144 Tmem14a Tmem150a Tmem177 Tmem184c Tmem200b Tmem200c Tmem210 Tmem231 Tmem278 Tmem40 Tmem64 Tmem72 Tmem80
Tmem97 Tmod1 Tmprss5 Tmtc1 Tmtc2 Tnfrsf12a Tnfrsf25 Tnip2 Tnks2 Tnnc1 Tnni1 Tns3 Togaram1 Tomm20 Tomm40l Tonsl Tpm1 Tpp2 Tppp Trappc14 Trem2 Treml1 Trib1 Trim37 Trim44
Trim54 Trim59 Trmt9b Trmu Trpc2 Tsc2 Tsnax Tspan11 Tspan2 Tspan5 Tspan7 Tspyl5 Ttc19 Ttc3 Ttl Ttll11 Ttll7 Ttpal Ttyh1 Tuba8 Tubd1 Txnrd2 Tyk2 Tyro3 Uba7
Ubash3b Ube2f Ube2g1 Ube2n Ubr7 Ubtf Ubxn2a Uck2 Uckl1 Ugcg Uimc1 Unc13d Unc93b1 Upb1 Urb2 Uros Usp11 Usp2 Usp30 Usp42 Usp46 Usp48 Utp4 Uts2 Uxs1
Vamp1 Vamp2 Vars2 Vav3 Vdac1 Vgll4 Vhl Vill Vim Vip Vmac Vmp1 Vps35l Vps8 Vsig2 Vsnl1 Vwa5b2 Wdr13 Wdr26 Wdr59 Wdr83 Wdsub1 Wfikkn1 Wfs1 Wif1
Wiz Wnk4 Wnt10b Wnt3 Wrnip1 Wsb1 Wt1 Wwp1 Xaf1 Ypel1 Ypel2 Ypel5 Ywhah Ywhaz Zbtb1 Zbtb9 Zc3h7b Zcchc12 Zcchc24 Zcchc7 Zdhhc1 Zdhhc14 Zdhhc6 Zdhhc9 Zer1
Zfas1 Zfp57 Zfr2 Zfyve28 Zgpat Zkscan1 Zmat4 Zmynd11 Zranb1 Zrsr2-ps1 Zswim5 Zswim6

Study: PMID:26900923
